# MAPK1 KD human GSE24592 sample 1833

Organism: Homo sapiens
Source: Enrichr library Gene Perturbations from GEO
Set type: genes differentially expressed after knockdown, knockout, mutation or overexpression of the named gene
Resource: http://www.ncbi.nlm.nih.gov/geo/

Up-regulated or higher (297):
UCN, GHR, BMP4, TMEM115, KDELR1, FLOT2, FXR2, FAM222B, LOC100127886, CBS, SEMA3E, ZNF862, MKS1, TBC1D17, CRELD1, CEND1, SLC44A1, SERPINI1, POLR2J3, GALNT2, CBX4, RAPGEF4, GP1BA, TENM3, PLEKHA6,
CAMTA2, GPX2, SLC26A6, KIF13A, JARID2, TMEM268, RASA4, ARHGAP45, ZNF768, DNAJC24, CYP1A1, RAMP1, DDA1, CTSK, RHOH, DFFB, TLE5, SLC75A1, PLCB3, SMG9, PP14571, ITGB5, RRAS, FAM86C1P, ADIRF,
SPRR2B, TNS2, VPS50, MRNIP, REPS2, POLM, VPS9D1, MAN2A2, OLFML2A, LMO4, MAP3K3, ARFGAP2, PLD3, FBXL7, WDR46, ANG, DESI1, VAX2, CEL, TEX264, CALML5, TUBG2, FAM53B, TFF1, TMEM212,
PTH2R, GLYR1, PIGQ, CLC, BBC3, GRB7, FOXO4, PGAP2, SEC14L1P1, AKT1, HIF1AN, CTAGE9, COL2A1, RIT1, SLC9A5, NEU1, MSMB, CACNA2D2, DZANK1, SHOX2, B3GNT3, RNF39, MYO15B, NAT1, CRADD,
LRIG1, NDUFA1, EAF2, ABCA12, BBS1, NOD1, TMPRSS3, ZNF787, HMGCS2, NELL2, TRAPPC6A, NR1H2, SPATA20, COPZ2, PPP1R14D, ELAPOR1, NRBP1, COMMD9, ERMAP, SLC24A3, ACBD4, MMP15, PFDN5, ARHGEF17, ATP6V0A4,
POLL, KLHL28, DRC4, KCND3, SLC15A2, TSPAN8, MUC6, MYLK, ZFTRAF1, ATP5MF, SOX3, TRAPPC2L, KBTBD11, TPCN1, GARNL3, RBM23, AKIP1, TCTA, MARCHF2, SERPINH1, ORAI3, TRMT2A, PALM, POLD4, TMEM131L,
CNKSR1, MAN1B1, LOC101927770, LOC100506614, SLC25A20, MIPEP, LSM7, SERGEF, MISP, ZBTB22, B3GAT3, SELENOW, NEIL1, SLC35F5, ARID3B, PCBD1, FASTKD5, CARD14, P4HA1, TRIOBP, CLGN, MEN1, IGSF6, PIP, CHD3,
GBF1, PDGFRL, FAAH, KCNAB3, HEY1, ALPK1, BCAS1, ITPKA, DEPDC5, SPNS1, TESMIN, UBXN6, C11orf68, CLCA2, ZBTB44, UBD, RABEPK, RTN1, FMOD, SLC52A2, MYO1D, PROX1, EDEM2, PDK1, IGFBP4,
NSUN6, SLC29A2, USP18, SNRPC, PNKP, RPS6KA4, HPCA, ARF5, CRAT, MIA3, KCTD7, NOL6, PRSS22, PIGZ, VPS37A, ADAM2, LMBR1L, SYBU, STARD3, AGR2, NFKBIL1, CCS, DNAH7, BRD3OS, RHOBTB1,
HPX, SMCO4, NKX2-1, NME4, FOLH1B, IQCC, RASA4B, COPS7B, ZNF804A, CCDC88C, TBC1D19, TBC1D10B, WNT5A, TAF5L, CLSTN3, ARID5A, SMIM14, TBC1D31, ELK1, FBRS, LOC100510224, CYBRD1, KATNIP, TMEM62, SIRT2,
PPARGC1A, SLC4A2, DNAJC17, TXNL4B, SLC12A9, ABCB4, TSC22D4, MICAL3, ZMAT5, P4HA2, MEPCE, CYP2C8, PTPN13, LHB, SLC6A16, TGFB3, SLC12A5, CYP2B7P, MAP3K6, GPR85, UNC119, ABCF3, TFF3, GPRASP3, LOC155060,
GCNT1, TSKU, RNF141, SH3GLB2, LRRC15, CRIPTO3, IRF3, MRPL24, MLF2, TBC1D3H, WHRN, ULBP2, RPL28, GRAMD1C, WBP2, ARHGEF16, TRIM62, METTL22, CELSR3, GTPBP2, HOMER2, LOC100507424

Down-regulated or lower (303):
ABHD10, ACE2, ACIN1, ACSL1, ADM, AGPAT3, AIDA, AKIRIN1, AKR1C2, ANKRD10, ANKRD36B, ANP32E, AP3B1, APIP, APOBEC3A, APOBEC3B, APOD, ARHGEF40, ARL15, ARL4C, ASAP1, ASPM, ATAD2, ATP11B, ATP2B1,
ATP8A2, B3GNT2, BCLAF1, BICD2, BMPR2, BPGM, C1GALT1, C5, CADPS2, CBFA2T3, CBX6, CCN2, CCNA2, CD320, CD47, CDC50A, CDC6, CDCA3, CDCA8, CDK1, CDKL3, CEACAM5, CEACAM6, CENPE, CEP192,
CEP55, CHEK1, CHORDC1, CHST11, CLDN1, CLIC4, COCH, COL4A6, CPAP, CPNE3, CRYAB, CSGALNACT1, CTPS1, CXADR, CXCL1, CXCL10, CXCL11, CXCL2, CXCL3, CXCL8, CYP27B1, CYP4B1, DCAF16, DDX6, DDX60,
DEK, DEPDC1, DHRS11, DHX9, DIPK1A, DKK1, DPEP1, DRC8, DTL, DUSP6, EFEMP1, EGLN3, EGR1, EGR3, EIF2S3, EPRS1, ERCC6L, FADS1, FAM169A, FBXO5, FER, FERMT1, FICD, FILIP1L, G0S2,
GABRE, GALNT1, GALNT4, GAS1, GBP1, GCHFR, GLB1L, GLUD1, GPNMB, GPSM2, GTF2I, HCAR3, HELLS, HIP1, HJURP, HLA-DRA, HLA-DRB1, HMGN4, HOXC13, HPS5, HSP90B1, HSPA2, HSPB8, ICAM1, IFI44,
IFI44L, IFIT1, IGFBP3, IQGAP1, IREB2, ITGB3BP, KATNBL1, KCNN2, KCTD9, KIF11, KIF15, KIF18A, KIF20A, KIF23, KYNU, L1CAM, LAMP3, LGALS3, LHX1, LINC00597, LINC00963, LRP2, LYN, LYPLA1, LYRM1,
MAP3K8, MAPK1, MCM10, MED18, MEGF9, METTL4, MFSD6, MGAT4A, MIS18BP1, MLH1, MNAT1, MNS1, MOSPD1, MPDU1, MRPL52, MTCL1, MXRA7, MYBL1, MYC, MYH10, MYO1B, MYO6, MYOF, NAA15, NAP1L2,
NCAM2, NCAPG2, NDUFAF7, NEDD4, NEIL3, NFAT5, NFE2L3, NHLRC2, NMNAT2, NPAS3, NR1D2, NR2C2, NRBF2, NT5DC2, NUS1P3, NUSAP1, OAS3, ONECUT2, OXR1, P2RY2, PAK3, PARPBP, PCID2, PDP1, PER3,
PGCKA1, PGD, PHACTR2, PIK3CA, PLEKHA1, PLPP3, PLS1, PLSCR1, POLE2, PPP1R3C, PPP1R9A, PPP2R1A, PPP4R3A, PRELID3B, PRRG1, PRSS23, PTK6, PTPRG, RAB11FIP1, RAB31, RAD21, RAD51AP1, RASL11B, RDX, RFX7,
RGS16, RND3, RORA, RPGRIP1L, S100A8, S100A9, SAMD9, SAMHD1, SCAMP1, SCCPDH, SERPINA3, SERPINE2, SGPP1, SIRAL2, SLC1A2, SLC25A1, SLC2A6, SLC30A3, SLC35A5, SLC35F2, SLC4A8, SLCO4C1, SLK, SMYD2, SNX5,
SPIN1, SRBD1, STAG2, STAMBP, STAT1, STRN3, SUCO, SUZ12, SYNC, SYTL2, TANC2, TBL1XR1, TCIM, TCN1, TET3, TEX2, TFPI, THNSL1, THUMPD1, TLCD3A, TM6SF1, TMEM135, TMEM165, TMEM260, TNFAIP3,
TNFRSF11B, TNFRSF21, TNFSF10, TNFSF15, TOP2A, TPK1, TPM4, TSPAN12, TSPAN5, TTC9, UBE2H, UBE2W, UBL3, UGT1A10, UGT1A4, UPK1A, VASH2, VTCN1, WAC, WASHC4, WWC2, WWP1, ZFP69B, ZNF136, ZNF148,
ZNF430, ZNF571, ZWILCH

Study: GSE24592
